CRCGN014_HEPG2_3H:G05
Homo sapiens, Harmonizome dataset Carcinogenome Chemical Perturbation Carcinogenicity Signatures

methoxychlor 40.0 um perturbation at 3 h in HEPG2 (Carcinogenome)

Set type: small molecule perturbation
Association: gene-small molecule perturbation associations by differential expression of gene following small molecule perturbation
Measurement: gene expression by L1000 assay

Increased expression (36):
DDIT4 ABCC5 ADRB2 EGR1 IER3 SHB MYC RRS1 TRIB3 INPP4B TRIB1 IKBKE TCFL5 HYOU1 EPN2 FOSL1 HOXA10 GSTZ1 SCRN1 PFKL CCL2 MAP7 CHN1 KCNK1 DIPK1A
RFNG PCK2 MTHFD2 IKZF1 CDK19 BHLHE40 ZFP36 ICAM1 NOSIP ABHD11 CDKN1B

Decreased expression (33):
- FASTKD5 (FASTK mitochondrial RNA regulator 5)
- CDC20 (cell division cycle 20)
- TSPAN4 (tetraspanin 4)
- PPP2R3C (protein phosphatase 2 regulatory subunit B''gamma)
- IARS2 (isoleucyl-tRNA synthetase 2, mitochondrial)
- GRWD1 (glutamate rich WD repeat containing 1)
- CASP7 (caspase 7)
- ZNF586 (zinc finger protein 586)
- OXA1L (OXA1L mitochondrial inner membrane insertase)
- CDK1 (cyclin dependent kinase 1)
- VAT1 (vesicle amine transport 1)
- MAP4K4 (mitogen-activated protein kinase kinase kinase kinase 4)
- PKIG (cAMP-dependent protein kinase inhibitor gamma)
- EIF5 (eukaryotic translation initiation factor 5)
- GNAS (GNAS complex locus)
- TXNDC9 (thioredoxin domain containing 9)
- GET1 (guided entry of tail-anchored proteins factor 1)
- LDHD (lactate dehydrogenase D)
- UGDH (UDP-glucose 6-dehydrogenase)
- KHDC4 (KH domain containing 4, pre-mRNA splicing factor)
- PLEKHJ1 (pleckstrin homology domain containing J1)
- EED (embryonic ectoderm development)
- ITGAE (integrin subunit alpha E)
- POLG2 (DNA polymerase gamma 2, accessory subunit)
- FOXO4 (forkhead box O4)
- HMGCR (3-hydroxy-3-methylglutaryl-CoA reductase)
- PARP2 (poly(ADP-ribose) polymerase 2)
- EGF (epidermal growth factor)
- CDC25B (cell division cycle 25B)
- ANKRD10 (ankyrin repeat domain 10)
- THAP12 (THAP domain containing 12)
- IDH1 (isocitrate dehydrogenase (NADP(+)) 1)
- BLCAP (BLCAP apoptosis inducing factor)
